# BRD-K61175124_-666_HT29_6.0_h_10.0_um

Organism: Homo sapiens
Source: Harmonizome dataset LINCS L1000 CMAP Signatures of Differentially Expressed Genes for Small Molecules
Set type: small molecule perturbation
Association: gene-small molecule associations by differential expression of gene following small molecule perturbation
Measurement: gene expression by L1000 assay

Increased expression (16):
FADS1, CYP51A1, SQLE, TCN1, ACKR3, MFAP5, XBP1, LDLR, DHCR7, ACLY, TSC22D3, OAT, FASN, NSDHL, INSIG1, DDIT4

Decreased expression (3):
RNF167, TFPI2, TM4SF1
